A549 DAPHNETIN 10NM 24H
Homo sapiens, Enrichr library Sciplex Drug Perturbation Signatures 2025

Set type: genes differentially expressed after treatment with a drug or compound
Resource: https://jaspar.elixir.no/

Up-regulated or higher (499):
AARS1, ABCD3, ACACA, ACLY, ACSL3, ACTG1, ACTN4, ACTR1A, ADAM17, ADIPOR2, ADISSP, AGO2, AGPAT3, AGR2, AHNAK, AKR1B10, AKR1C1, AKR1C2, ALDH1A1, ALDH3A1, ANKRD11, ANLN, ANXA1, ANXA2, AP2S1,
APRT, ARF3, ARHGAP11B, ARL4C, ARPC2, ASF1B, ASH1L, ASPH, ATG7, ATP2A2, ATP2B1, ATRAID, ATRX, ATXN2, AUTS2, AVL9, B4GALT1, BABAM2, BAX, BAZ1A, BAZ1B, BCL2L1, BRCA1, BRCC3, BRI3BP,
BSG, BTBD1, BTBD7, CA12, CACNA2D1, CADM2, CALM2, CALR, CALU, CAMKMT, CANX, CASP8AP2, CAVIN1, CBFA2T2, CCDC47, CCND1, CCNJL, CCT2, CCT3, CCT7, CD151, CD320, CD44, CDC42BPA, CDK5RAP2,
CENPE, CENPF, CEP83, CHD7, CKAP2L, CKAP4, CLDN2, CLINT1, CLSTN1, CLU, CMIP, CNN2, COMMD1, COP1, CPNE4, CREBBP, CRIM1, CSGALNACT1, CTBP2, CTCF, CTNNA1, CUTA, CWC27, CYP24A1, DAPK1,
DARS1, DCAKD, DCBLD2, DCLK2, DCTN5, DDX56, DEGS1, DEK, DGKD, DHX8, DHX9, DIAPH2, DIPK1A, DLG1, DMD, DNA2, DNAJC1, DNM1, DNM2, DOCK1, DRAP1, DROSHA, DST, DTL, DZANK1,
ECE1, ECHDC1, ECPAS, ECT2, EHD2, EIF3A, EIF3I, EIF4A1, EIF4G2, ELOVL2, EMC1, EMC10, EMP3, ENO1, EPHX1, ERC1, EVPL, EXOC4, EZH2, EZR, FADS2, FAM107B, FANCD2, FBL, FBXL5,
FBXO34, FGFR1, FKBP4, FLNA, FLNB, FMN1, FOXK1, FRMD5, FTH1, FTL, G3BP1, GABRB3, GAPDH, GART, GCC2, GCLC, GCNT2, GDI2, GLG1, GNPTAB, GOLM1, GPATCH8, GPC1, GPX2, GSTP1,
GTF3C1, GTF3C2, HACD1, HACD2, HACD3, HELLS, HMBOX1, HMGA2, HNRNPM, HP1BP3, HSD17B11, HSP90AA1, HSP90AB1, HSP90B1, HSPA5, HSPH1, IFT81, IGSF11, INO80D, INVS, IQGAP1, IRF2BPL, ITGB1, JAG1, JAK1,
JOSD1, KARS1, KAT6A, KDELR1, KIF18A, KIF18B, KIF20B, KIF5B, KIRREL3, KLF5, KPNB1, KRT7, KRT8, KRT81, KTN1, LAMP2, LAPTM4A, LARP4B, LDHA, LDHB, LMAN2, LMBR1, LOC112694756, LONRF2, LRIF1,
LRRK1, MACF1, MACROD1, MAN2A1, MANBA, MAP1B, MAP2K1, MAP2K4, MAP3K13, MAP7, MAPK14, MAPK8, MAPKAP1, MARCHF6, MAVS, MBD4, MCM6, MED13, MELK, MGST1, MIS18BP1, MKI67, MLEC, MMS22L, MPG,
MRC2, MSH3, MTPAP, MTPN, MUSK, MYADM, MYDGF, MYO5A, MYRF, N4BP1, NAA25, NCAPG2, NCAPH, NCOR2, NEDD4L, NEK7, NFIB, NHS, NOP58, NPLOC4, NR6A1, NSMCE2, NSRP1, NUCB1, NUCKS1,
NUFIP2, NUMA1, NUP107, NUP188, NVL, NXPE3, PANK2, PAPPA, PBX1, PCSK6, PCYOX1, PDCD11, PDE10A, PDSS2, PEAK1, PFDN5, PFKP, PHGDH, PHIP, PIEZO1, PKM, PKP4, PLEC, PLS3, PM20D1,
POLA1, POLK, POLR1A, POLR2L, POMT2, PPME1, PPP2R2C, PPP3CB, PPP6R3, PRKCI, PRKCSH, PRKDC, PRMT1, PROC, PRPF40B, PRPSAP1, PRR11, PSMD1, PSMD3, PSME4, PTAR1, PTDSS2, PTGES2, PTGES3, PTGS2,
PTK2, PTMA, PTP4A1, PTPN14, PTPRA, PTPRG, PUM1, PUM3, PVR, PYGB, RAD51C, RARS2, RASA2, RB1CC1, RBL1, RBM33, RBM47, RBPMS, RDX, RERE, RESF1, RFWD3, RNGTT, ROCK2, RPL23,
RPL32, RPL6, RPLP1, RPLP2, RPN1, RPRD1A, RPS17, RPS19, RPS2, RPS23, RPS5, RPS6, RPS8, RRBP1, RRM1, RRP12, RRP1B, RSL1D1, S100A10, S100A11, S100A4, S100A6, SBF2, SCD, SCGB1D1,
SDC1, SDHC, SEC31A, SEMA3C, SEPTIN7, SEPTIN9, SETD2, SETD5, SF3B2, SFPQ, SGPP1, SH2D4A, SH3D19, SHCBP1, SHLD2, SHOC2, SKA2, SKAP2, SKIC3, SLC12A2, SLC1A5, SLC25A2, SLC25A3, SLC31A1, SLC35E1,
SLC35F3, SLC38A1, SLC3A2, SLC44A1, SLC47A1, SLC7A11, SLC7A5, SLCO3A1, SLF1, SLIT3, SMAD2, SMC1A, SMC4, SMG9, SMYD3, SNAP25, SND1, SNRNP70, SNX24, SORT1, SOX9, SPC25, SPCS3, SRPK2, SRRM2,
ST7L, ST8SIA4, STARD13, STAT1, SUZ12, SYNRG, TANC1, TBC1D5, TBCD, TEAD1, TFRC, THADA, TJP1, TKT, TM4SF1, TMBIM6, TMEM117, TMEM135, TMPO, TMSB10, TNFAIP8, TOM1L1, TOP2A, TOPBP1, TOR1AIP2,
TPI1, TPM4, TPR, TRAM1, TRAP1, TRAPPC9, TRIM37, TRIP11, TTC1, TTC7A, TTI1, TXN2, TYW1, UBC, UBE2Q2, UBE2S, UBL4A, UBXN2A, UGGT2, UGP2, UNC5D, UPF2, URB1, USP37, USP39,
USP40, USP49, UTP20, VCAN, VCP, VEZT, VIM, VKORC1L1, VPS53, VRK1, VRK2, WDHD1, WNK1, WWC1, YIPF5, YLPM1, YWHAE, ZC3H13, ZNF281, ZNF292, ZNF367, ZNF800, ZNHIT1, ZNRF3

Down-regulated or lower (500):
ABCB7, ABCC2, ABCC3, ABI2, ABL2, ABLIM1, ACTR2, ACYP2, ADAM10, ADAM9, ADD1, ADPGK, AFF1, AGAP1, AGFG1, AKAP12, AKAP13, AKR1C3, AKT3, ALDH7A1, ALKBH1, ALS2, ANK3, ANKH, ANKRD17,
ANKRD26, ANO10, ANXA4, AP2A2, AP3B1, APBB2, APP, ARFGEF1, ARHGAP24, ARHGAP26, ARHGAP42, ARHGAP5, ARHGEF2, ARHGEF28, ARIH1, ARL15, ASAP1, ASXL1, ATOSA, ATP6V0E1, ATP6V1D, ATP9A, AUH, AXL, B4GALT5,
BAIAP2L1, BCAS3, BCCIP, BICDL1, BIRC6, BMPR1B, BOD1L1, BPTF, BRAF, BRF1, BSDC1, BTBD9, C5, CACNA1D, CACNB2, CAMK1D, CAPNS1, CCDC91, CD109, CD63, CD99L2, CDC27, CDC42BPB, CDK19, CDKL1,
CEBPZ, CENATAC, CEP170, CHUK, CLASP2, CLIP2, CLMN, CMSS1, CMTM8, CNKSR3, CNNM1, CNPY2, CNTN1, CNTNAP3B, COL5A2, COPA, CPEB4, CPLANE1, CPPED1, CPT1A, CRADD, CRTC3, CSNK2A2, CSPP1, CSTPP1,
CTSD, CTTN, CUX1, CYB5B, CYSTM1, DCAF6, DCDC2, DDOST, DDX46, DDX52, DENND4C, DENND5B, DHDDS, DHRS3, DHX29, DHX32, DIDO1, DIS3L, DKK1, DLGAP4, DMXL2, DNAJC7, DOCK5, DOCK8, DPYD,
DSCAM, DUSP16, DUSP4, DYNLT1, EAPP, EDF1, EFNA5, EHBP1, EIF2B3, EIF3M, EIF4B, EML2, ENOSF1, EPS8, ERC2, ETFB, ETV6, EVI5, EXOC6, EXOC6B, FAF1, FAM222B, FAR1, FBXO21, FCGBP,
FGA, FGD6, FHIT, FNBP4, FOXK2, FOXP1, FTSJ3, GATAD2B, GCNT3, GDNF, GFPT1, GGNBP2, GIGYF2, GMCL1, GNB1, GOLGA4, GOLGB1, GPCPD1, GRB10, GRB14, GRB2, GSK3B, GSR, GTF2H1, GTF2IRD2B,
GULP1, HEATR5B, HGD, HGSNAT, HILPDA, HIP1, HMGCS1, HNRNPUL1, HOMER2, IFNAR2, IFT88, IGFBP4, INTS7, IRS2, ITGB4, ITM2B, ITSN2, JADE1, JMJD1C, KANK1, KANSL1, KCNT2, KDM3B, KDM5B, KDM6A,
KHDC4, KIAA1549, KIAA1958, KIF13B, KIF14, KLHDC4, KLHL23, KLHL5, KLHL8, KPNA3, KPNA4, KYNU, LARGE1, LCOR, LDLRAD3, LGALS12, LGALS3BP, LGSN, LIMS1, LITAF, LMCD1, LMNB2, LNX1, LPGAT1, LRBA,
LRRFIP2, LTBP1, LUC7L, MAML3, MAP3K20, MAP4K3, MAP4K5, MARK3, MARK4, MCPH1, MCU, MECP2, MEF2A, MEGF8, MEGF9, METAP2, MIER1, MINDY2, MKLN1, MLLT3, MLPH, MLXIP, MON2, MTHFD1L, MTUS1,
MUC13, MUC5AC, MUC5B, MYCBP2, MYO18A, MYO1D, MYO9A, MYOF, N4BP2L2, NBEA, NBEAL1, NBPF15, NCEH1, NCOA2, NCOA6, NCOR1, NDEL1, NDUFS8, NECTIN2, NEDD4, NEK9, NF1, NFAT5, NFATC3, NOL9,
NOSTRIN, NPC1, NQO1, NR1D2, NR4A2, NRG1, NRP1, NRP2, NT5C2, NTN4, NUMBL, OGA, OPA3, OPHN1, OSBPL8, PACS1, PAN3, PARVB, PCDH9, PCNX4, PDE3A, PDE4B, PDE4D, PDE8A, PDIA3,
PDLIM5, PDXDC1, PER2, PEX14, PGM2L1, PHACTR4, PHC3, PHKB, PIAS1, PICALM, PIGN, PITRM1, PKN1, PLA2G4A, PLCB1, PLCB4, PLCE1, PLCH1, PLEKHA5, PLEKHM1, PLPP1, POC1B, POGZ, POM121, POU2F1,
PPCDC, PPM1B, PPP1R10, PPP1R13B, PPP2R5C, PPP3CA, PPP3CC, PPP6R2, PRG2, PRKAR2A, PRKCA, PRRC2B, PSD3, PSMD11, PTGR1, PTMS, PTPN12, PTPN4, QSOX1, R3HDM1, RAB6A, RABGAP1L, RALGAPA2, RANBP10, RAP1B,
RAPH1, RARRES1, RASEF, RBM39, RC3H1, RCAN3, RDH10, RFX7, RHOA, RHOQ, RHPN2, RIC8B, RLF, RNASE1, RNF130, RNF138, RNF149, RORA, RPL3, RPL30, RPN2, RPS11, RPS14, RPS9, RPSA,
RRAGB, RRAS2, RSBN1L, SAE1, SAMD4A, SCAF8, SCFD1, SDCCAG8, SELENOS, SEPTIN6, SERF2, SERINC5, SERPINA2, SET, SHLD1, SIPA1L1, SIPA1L3, SKIL, SLC45A4, SLC9A7, SLTM, SMIM14, SMOC1, SOS2, SPG11,
SPRED1, SQSTM1, SRSF11, SRSF4, SSR1, ST3GAL3, STIL, STIM1, STK38, STK39, STRN, STX5, STYXL1, SVIL, SYNE2, SYT1, TACC2, TADA2A, TAF1, TAOK1, TASP1, TAX1BP1, TBC1D8, TBL1XR1, TCF20,
TFG, TFPI, TGM2, THSD4, THSD7A, TIGAR, TM4SF4, TMC5, TMEM123, TMEM156, TMEM164, TMEM181, TMEM245, TMOD3, TNPO1, TNRC6B, TPCN1, TPP2, TRA2A, TRAF3, TRIM24, TRIO, TRMT10B, TTC28, TTC39B,
TUBB6, TUG1, TUT4, TXNDC11, TXNRD1, UBAC2, UBAP1, UBE2E1, UBE2E2, UBE2I, UBE2K, UBE2R2, UBE3C, UBR3, UBTF, UBXN4, UEVLD, UGDH, UNC13B, USP22, USP25, USP3, USP33, USP6NL, USP8,
USP9X, UVRAG, VDAC2, VGLL4, VPS13A, VPS4B, WDR26, WDR70, WDR73, WWOX, XPO7, XRN2, YBX3, YIPF4, YJU2B, ZBTB20, ZCCHC7, ZFAND3, ZFAND6, ZMYM2, ZMYM5, ZNF146, ZNF331, ZNF33A, ZNF638
